Gene set: sulindac-307
Species: Homo sapiens
Database: Harmonizome dataset CMAP Signatures of Differentially Expressed Genes for Small Molecules
Set type: small molecule perturbation
Association: gene-small molecule associations by differential expression of gene following small molecule perturbation
Measurement: gene expression by microarray

Increased expression (99):
- ABLIM3 (actin binding LIM protein family member 3)
- AKAP13 (A-kinase anchoring protein 13)
- AMT (aminomethyltransferase)
- APOLD1 (apolipoprotein L domain containing 1)
- ARHGEF10L (Rho guanine nucleotide exchange factor 10 like)
- ARVCF (ARVCF delta catenin family member)
- B4GALNT1 (beta-1,4-N-acetyl-galactosaminyltransferase 1)
- BMP6 (bone morphogenetic protein 6)
- CA1 (carbonic anhydrase 1)
- CALU (calumenin)
- CDC16 (cell division cycle 16)
- CDC42EP2 (CDC42 effector protein 2)
- CNOT8 (CCR4-NOT transcription complex subunit 8)
- CORO1B (coronin 1B)
- CTAGE9 (CTAGE family member 9)
- DDAH2 (DDAH family member 2, ADMA-independent)
- DENND3 (DENN domain containing 3)
- DIO2 (iodothyronine deiodinase 2)
- DNAH3 (dynein axonemal heavy chain 3)
- DND1 (DND microRNA-mediated repression inhibitor 1)
- ELF4 (E74 like ETS transcription factor 4)
- EPS8L1 (EPS8 signaling adaptor L1)
- EXOC3 (exocyst complex component 3)
- FAM89B (family with sequence similarity 89 member B)
- FKBP2 (FKBP prolyl isomerase 2)
- FOXC1 (forkhead box C1)
- GGA2 (golgi associated, gamma adaptin ear containing, ARF binding protein 2)
- GPR107 (G protein-coupled receptor 107)
- HHIPL2 (HHIP like 2)
- HLCS (holocarboxylase synthetase)
- HMGXB3 (HMG-box containing 3)
- HPX (hemopexin)
- HTR4 (5-hydroxytryptamine receptor 4)
- IGFBP3 (insulin like growth factor binding protein 3)
- IRGQ (immunity related GTPase Q)
- ITGA6 (integrin subunit alpha 6)
- JOSD1 (Josephin domain containing 1)
- KCNA1 (potassium voltage-gated channel subfamily A member 1)
- KIF18A (kinesin family member 18A)
- KRT8P12 (keratin 8 pseudogene 12)
- LDLR (low density lipoprotein receptor)
- LDLRAP1 (low density lipoprotein receptor adaptor protein 1)
- LILRA2 (leukocyte immunoglobulin like receptor A2)
- LINC00574 (long independently transcribed non-coding RNA 574)
- LLGL1 (LLGL scribble cell polarity complex component 1)
- LTBP1 (latent transforming growth factor beta binding protein 1)
- MEF2A (myocyte enhancer factor 2A)
- MIPEP (mitochondrial intermediate peptidase)
- MOGAT2 (monoacylglycerol O-acyltransferase 2)
- MST1 (macrophage stimulating 1)
- MTARC1 (mitochondrial amidoxime reducing component 1)
- MTERF4 (mitochondrial transcription termination factor 4)
- NOX5 (NADPH oxidase 5)
- NUP160 (nucleoporin 160)
- OR7A17 (olfactory receptor family 7 subfamily A member 17)
- OSGEPL1 (O-sialoglycoprotein endopeptidase like 1)
- PCDH1 (protocadherin 1)
- PDP1 (pyruvate dehydrogenase phosphatase catalytic subunit 1)
- PIK3R3 (phosphoinositide-3-kinase regulatory subunit 3)
- PLCD1 (phospholipase C delta 1)
- PLGRKT (plasminogen receptor with a C-terminal lysine)
- PLPPR2 (phospholipid phosphatase related 2)
- PPME1 (protein phosphatase methylesterase 1)
- PREX2 (phosphatidylinositol-3,4,5-trisphosphate dependent Rac exchange factor 2)
- PSMB10 (proteasome 20S subunit beta 10)
- PTPN7 (protein tyrosine phosphatase non-receptor type 7)
- PXN (paxillin)
- PYROXD1 (pyridine nucleotide-disulphide oxidoreductase domain 1)
- QTRT1 (queuine tRNA-ribosyltransferase catalytic subunit 1)
- RAB28 (RAB28, member RAS oncogene family)
- RNF220 (ring finger protein 220)
- RRBP1 (ribosome binding protein 1)
- RRP15 (ribosomal RNA processing 15 homolog)
- RUNDC3A (RUN domain containing 3A)
- SCAMP4 (secretory carrier membrane protein 4)
- SDHB (succinate dehydrogenase complex iron sulfur subunit B)
- SIAH1 (siah E3 ubiquitin protein ligase 1)
- SLC20A2 (solute carrier family 20 member 2)
- SLC4A4 (solute carrier family 4 member 4)
- SPON2 (spondin 2)
- SPTLC2 (serine palmitoyltransferase long chain base subunit 2)
- SQOR (sulfide quinone oxidoreductase)
- STX5 (syntaxin 5)
- TBPL1 (TATA-box binding protein like 1)
- THTPA (thiamine triphosphatase)
- TM2D1 (TM2 domain containing 1)
- TMEM161A (transmembrane protein 161A)
- TNFAIP1 (TNF alpha induced protein 1)
- TNS2 (tensin 2)
- TOR1AIP1 (torsin 1A interacting protein 1)
- TSPYL2 (TSPY like 2)
- USP24 (ubiquitin specific peptidase 24)
- VIPR1 (vasoactive intestinal peptide receptor 1)
- VPS39 (VPS39 subunit of HOPS complex)
- WASHC3 (WASH complex subunit 3)
- WIZ (WIZ zinc finger)
- ZBTB40 (zinc finger and BTB domain containing 40)
- ZDHHC3 (zDHHC palmitoyltransferase 3)
- ZNF500 (zinc finger protein 500)

Decreased expression (98):
- LINC00216 (long independently transcribed non-coding RNA 216)
- CFAP70 (cilia and flagella associated protein 70)
- GADD45G (growth arrest and DNA damage inducible gamma)
- C1QTNF1 (C1q and TNF related 1)
- PIEZO2 (piezo type mechanosensitive ion channel component 2)
- ELP6 (elongator acetyltransferase complex subunit 6)
- GAB2 (GRB2 associated binding protein 2)
- CD82 (CD82 molecule)
- SETD1A (SET domain containing 1A, histone lysine methyltransferase)
- ZNF528 (zinc finger protein 528)
- CHRM4 (cholinergic receptor muscarinic 4)
- OR7E47P (olfactory receptor family 7 subfamily E member 47 pseudogene)
- ATP12A (ATPase H+/K+ transporting non-gastric alpha2 subunit)
- CD3D (CD3 delta subunit of T-cell receptor complex)
- SGTA (small glutamine rich tetratricopeptide repeat co-chaperone alpha)
- AIM2 (absent in melanoma 2)
- CA14 (carbonic anhydrase 14)
- EVX1 (even-skipped homeobox 1)
- CTLA4 (cytotoxic T-lymphocyte associated protein 4)
- NRSN2 (neurensin 2)
- ZFP36 (ZFP36 zinc finger CCCH-type)
- PRPF19 (pre-mRNA processing factor 19)
- SLC38A3 (solute carrier family 38 member 3)
- POU3F3 (POU class 3 homeobox 3)
- GLI3 (GLI family zinc finger 3)
- ADM2 (adrenomedullin 2)
- EGFL6 (EGF like domain multiple 6)
- CDC42EP1 (CDC42 effector protein 1)
- GCKR (glucokinase regulator)
- PUS7L (pseudouridine synthase 7 like)
- TRAPPC14 (trafficking protein particle complex subunit 14)
- FAM153A (family with sequence similarity 153 member A)
- MNT (MAX network transcriptional repressor)
- ARAP3 (ArfGAP with RhoGAP domain, ankyrin repeat and PH domain 3)
- ZNF394 (zinc finger protein 394)
- SPTBN5 (spectrin beta, non-erythrocytic 5)
- DHRS9 (dehydrogenase/reductase 9)
- P3H4 (prolyl 3-hydroxylase family member 4 (inactive))
- TAF15 (TATA-box binding protein associated factor 15)
- GADD45A (growth arrest and DNA damage inducible alpha)
- NNAT (neuronatin)
- PLEK2 (pleckstrin 2)
- ARHGEF5 (Rho guanine nucleotide exchange factor 5)
- NLK (nemo like kinase)
- RGS17 (regulator of G protein signaling 17)
- ZIC1 (Zic family zinc finger 1)
- ZNHIT2 (zinc finger HIT-type containing 2)
- TGM5 (transglutaminase 5)
- LCN2 (lipocalin 2)
- STAT5A (signal transducer and activator of transcription 5A)
- PSG7 (pregnancy specific beta-1-glycoprotein 7)
- SUSD4 (sushi domain containing 4)
- GTF2H3 (general transcription factor IIH subunit 3)
- HSD17B14 (hydroxysteroid 17-beta dehydrogenase 14)
- NUP42 (nucleoporin 42)
- GLT8D2 (glycosyltransferase 8 domain containing 2)
- CRBN (cereblon)
- GNB1L (G protein subunit beta 1 like)
- MINDY3 (MINDY lysine 48 deubiquitinase 3)
- FOXC2 (forkhead box C2)
- PRDM11 (PR/SET domain 11)
- LRRC20 (leucine rich repeat containing 20)
- CLCA1 (chloride channel accessory 1)
- ZXDC (ZXD family zinc finger C)
- MTMR10 (myotubularin related protein 10)
- MMP8 (matrix metallopeptidase 8)
- LMTK2 (lemur tail kinase 2)
- CFAP74 (cilia and flagella associated protein 74)
- DNMT3A (DNA methyltransferase 3 alpha)
- CAV3 (caveolin 3)
- UCHL1 (ubiquitin C-terminal hydrolase L1)
- DCSTAMP (dendrocyte expressed seven transmembrane protein)
- LENEP (lens epithelial protein)
- TNNI3 (troponin I3, cardiac type)
- TMEM176A (transmembrane protein 176A)
- PADI1 (peptidyl arginine deiminase 1)
- WNT2 (Wnt family member 2)
- STMN4 (stathmin 4)
- ZFR2 (zinc finger RNA binding protein 2)
- RUFY2 (RUN and FYVE domain containing 2)
- CDKN1B (cyclin dependent kinase inhibitor 1B)
- RNF141 (ring finger protein 141)
- SPRY1 (sprouty RTK signaling antagonist 1)
- TLN1 (talin 1)
- PCOTH (prostate and testis expressed opposite C1QTNF9B and MIPEP)
- PRKCE (protein kinase C epsilon)
- OLFML1 (olfactomedin like 1)
- GLMN (glomulin)
- LOC729164
- REG1A (regenerating family member 1 alpha)
- BRIP1 (BRCA1 interacting DNA helicase 1)
- MAGEA3 (MAGE family member A3)
- VSIG10 (V-set and immunoglobulin domain containing 10)
- RHOH (ras homolog family member H)
- SAG (S-antigen visual arrestin)
- USP48 (ubiquitin specific peptidase 48)
- RNF208 (ring finger protein 208)
- PIGK (phosphatidylinositol glycan anchor biosynthesis class K)
